# AT7519_SNU-1

Organism: Homo sapiens
Source: Harmonizome dataset Tahoe Therapeutics Tahoe 100M Perturbation Atlas
Set type: drug perturbation
Association: gene-drug perturbation associations by differential expression of gene following drug perturbation
Measurement: gene expression by RNA-seq

AT7519 perturbation in SNU-1 cell line (Tahoe Therapeutics)

Increased expression (100):
PDE4D, HDAC9, PDGFC, ERO1A, CRIM1, EEF1A1, ZFAND3, ITGB1, ZNF608, ZEB1, EML4, TJP1, DSCAM, EXT1, ZNF292, NFAT5, TBL1XR1, NCEH1, ANK2, TGFBR3, SAMD4A, SSBP2, ADAM10, HELZ, EEF2,
NCKAP1, PUM2, ECT2, RBPJ, JMJD1C, TXNIP, TMEM65, KDM4C, NBAS, TEAD1, KDM6A, PICALM, FAM91A1, NUP58, MED13, RTN4, PTBP2, CCNL1, PSME4, ARIH1, HIVEP2, EGFR, SPTAN1, PRELID2, UBR5,
BNIP3L, BMP2K, YAP1, CNOT1, OGT, PLPP3, IBTK, MDN1, PPP2R2A, BRWD1, TRERF1, MINDY2, ZCCHC7, KMT2E, BACH2, ANKRD36, ADAM9, COG5, CYTH3, MEF2A, SRRM2, RBM39, ATOSA, DYNC1H1, MED13L,
CITED2, ARID1A, KPNA4, CNOT4, VPS13A, TSC22D1, DENND4A, USP24, EZR, QKI, KMT2C, TFG, BTAF1, RUSC2, TNRC6B, BNIP3, STRN3, ATP2A2, ZNF644, FOXJ3, MSI2, ARID5B, ETNK1, FAT1, ZNF217

Decreased expression (100):
- PTMA (prothymosin alpha)
- GAPDH (glyceraldehyde-3-phosphate dehydrogenase)
- TPT1 (tumor protein, translationally-controlled 1)
- RPS6 (ribosomal protein S6)
- RPL35A (ribosomal protein L35a)
- RPS8 (ribosomal protein S8)
- BMP10 (bone morphogenetic protein 10)
- CALM2 (calmodulin 2)
- RPL37A (ribosomal protein L37a)
- RPLP1 (ribosomal protein lateral stalk subunit P1)
- RPL34 (ribosomal protein L34)
- VCL (vinculin)
- RPL31 (ribosomal protein L31)
- RPLP2 (ribosomal protein lateral stalk subunit P2)
- RPL11 (ribosomal protein L11)
- RPL12 (ribosomal protein L12)
- ACTG1 (actin gamma 1)
- RPS19 (ribosomal protein S19)
- RPS27A (ribosomal protein S27a)
- B3GALT1 (beta-1,3-galactosyltransferase 1)
- RPL26 (ribosomal protein L26)
- RPLP0 (ribosomal protein lateral stalk subunit P0)
- RPL9 (ribosomal protein L9)
- HSP90B1 (heat shock protein 90 beta family member 1)
- RPS23 (ribosomal protein S23)
- NUCKS1 (nuclear casein kinase and cyclin dependent kinase substrate 1)
- RPS13 (ribosomal protein S13)
- RPS21 (ribosomal protein S21)
- MKI67 (marker of proliferation Ki-67)
- RPL23 (ribosomal protein L23)
- CPED1 (cadherin like and PC-esterase domain containing 1)
- RPS25 (ribosomal protein S25)
- RPS3 (ribosomal protein S3)
- ENO1 (enolase 1)
- NAP1L1 (nucleosome assembly protein 1 like 1)
- RPL19 (ribosomal protein L19)
- S100A4 (S100 calcium binding protein A4)
- MYL12B (myosin light chain 12B)
- RPL36 (ribosomal protein L36)
- RPS17 (ribosomal protein S17)
- CENPF (centromere protein F)
- TMSB10 (thymosin beta 10)
- S100A6 (S100 calcium binding protein A6)
- RPS24 (ribosomal protein S24)
- RPS12 (ribosomal protein S12)
- KPNB1 (karyopherin subunit beta 1)
- HSPB1 (heat shock protein family B (small) member 1)
- RBMS3 (RNA binding motif single stranded interacting protein 3)
- TOP2A (DNA topoisomerase II alpha)
- EBNA1BP2 (EBNA1 binding protein 2)
- CCND1 (cyclin D1)
- RPS14 (ribosomal protein S14)
- HNRNPA2B1 (heterogeneous nuclear ribonucleoprotein A2/B1)
- FTL (ferritin light chain)
- RPL27A (ribosomal protein L27a)
- RPL37 (ribosomal protein L37)
- AHNAK (AHNAK nucleoprotein)
- RPS29 (ribosomal protein S29)
- HSP90AA1 (heat shock protein 90 alpha family class A member 1)
- ARL6IP1 (ARL6 interacting reticulophagy regulator 1)
- RPL5 (ribosomal protein L5)
- RPL13A (ribosomal protein L13a)
- S100A9 (S100 calcium binding protein A9)
- SMC4 (structural maintenance of chromosomes 4)
- DIAPH3 (diaphanous related formin 3)
- MT2A (metallothionein 2A)
- PFN1 (profilin 1)
- GNAS (GNAS complex locus)
- TPM4 (tropomyosin 4)
- HNRNPH1 (heterogeneous nuclear ribonucleoprotein H1)
- RPL30 (ribosomal protein L30)
- SCD (stearoyl-CoA desaturase)
- HSPD1 (heat shock protein family D (Hsp60) member 1)
- RPL36A (ribosomal protein L36a)
- IMMP2L (inner mitochondrial membrane peptidase subunit 2)
- NAV2 (neuron navigator 2)
- RPL8 (ribosomal protein L8)
- RPL7A (ribosomal protein L7a)
- RPL32 (ribosomal protein L32)
- HMGB1 (high mobility group box 1)
- ARL4C (ARF like GTPase 4C)
- TUBB4B (tubulin beta 4B class IVb)
- MTHFD1L (methylenetetrahydrofolate dehydrogenase (NADP+ dependent) 1 like)
- FUS (FUS DNA/RNA binding protein)
- TPX2 (TPX2 microtubule nucleation factor)
- RPS11 (ribosomal protein S11)
- RPL38 (ribosomal protein L38)
- RPL35 (ribosomal protein L35)
- TNFRSF11B (TNF receptor superfamily member 11b)
- KHDRBS1 (KH RNA binding domain containing, signal transduction associated 1)
- CALM1 (calmodulin 1)
- PRDX2 (peroxiredoxin 2)
- HSP90AB1 (heat shock protein 90 alpha family class B member 1)
- LOC102724023 (glutamine amidotransferase class 1 domain containing 3B)
- S100A10 (S100 calcium binding protein A10)
- RPS27 (ribosomal protein S27)
- TM4SF1 (transmembrane 4 L six family member 1)
- UNC13A (unc-13 homolog A)
- RPS10 (ribosomal protein S10)
- NPAS2 (neuronal PAS domain protein 2)
